# hydroflumethiazide

Organism: Homo sapiens
Source: DSigDB
Evidence: expression signature from Connectivity Map microarrays

Up in PC3 cells (2):
APP, CTSZ
